# CPC005 A549 6H-ly-294002-10.0

Organism: Homo sapiens
Source: Enrichr library LINCS L1000 Chem Pert
Set type: genes differentially expressed after treatment with a drug or compound
Resource: https://clue.io/

Up-regulated or higher (44):
- BIRC2 (baculoviral IAP repeat containing 2)
- ALG12 (ALG12 alpha-1,6-mannosyltransferase)
- KCNF1 (potassium voltage-gated channel modifier subfamily F member 1)
- PAGR1 (PAXIP1 associated glutamate rich protein 1)
- CCKBR (cholecystokinin B receptor)
- DECR2 (2,4-dienoyl-CoA reductase 2)
- SHB (SH2 domain containing adaptor protein B)
- SOS2 (SOS Ras/Rho guanine nucleotide exchange factor 2)
- CPD (carboxypeptidase D)
- ANXA2P2 (annexin A2 pseudogene 2)
- ARL6IP4 (ARF like GTPase 6 interacting protein 4)
- C2CD2L (C2CD2 like)
- APC (APC regulator of Wnt signaling pathway)
- APRT (adenine phosphoribosyltransferase)
- AICDA (activation induced cytidine deaminase)
- CUL5 (cullin 5)
- CAPN10 (calpain 10)
- OXA1L (OXA1L mitochondrial inner membrane insertase)
- TWF2 (twinfilin actin binding protein 2)
- NPRL3 (NPR3 like, GATOR1 complex subunit)
- GBE1 (1,4-alpha-glucan branching enzyme 1)
- IFT122 (intraflagellar transport 122)
- HAVCR1 (hepatitis A virus cellular receptor 1)
- CEP76 (centrosomal protein 76)
- GTF2H3 (general transcription factor IIH subunit 3)
- MEAK7 (MTOR associated protein MEAK7)
- HACD3 (3-hydroxyacyl-CoA dehydratase 3)
- ADAMTS2 (ADAM metallopeptidase with thrombospondin type 1 motif 2)
- HK1 (hexokinase 1)
- ATP6V0B (ATPase H+ transporting V0 subunit b)
- CES2 (carboxylesterase 2)
- DTNA (dystrobrevin alpha)
- ELP4 (elongator acetyltransferase complex subunit 4)
- EI24 (EI24 autophagy associated transmembrane protein)
- TBC1D4 (TBC1 domain family member 4)
- H2BC8 (H2B clustered histone 8)
- EPHX2 (epoxide hydrolase 2)
- FUBP1 (far upstream element binding protein 1)
- FZD1 (frizzled class receptor 1)
- FRS2 (fibroblast growth factor receptor substrate 2)
- TFEB (transcription factor EB)
- WSB1 (WD repeat and SOCS box containing 1)
- CA14 (carbonic anhydrase 14)
- CHM (CHM Rab escort protein)

Down-regulated or lower (34):
- URI1 (URI1 prefoldin like chaperone)
- AP1M2 (adaptor related protein complex 1 subunit mu 2)
- CD81 (CD81 molecule)
- IGFBP1 (insulin like growth factor binding protein 1)
- CLN5 (CLN5 lysosomal BMP synthase)
- ETF1 (eukaryotic translation termination factor 1)
- AKR1C1 (aldo-keto reductase family 1 member C1)
- XBP1 (X-box binding protein 1)
- RAE1 (ribonucleic acid export 1)
- PTK2B (protein tyrosine kinase 2 beta)
- HADHA (hydroxyacyl-CoA dehydrogenase trifunctional multienzyme complex subunit alpha)
- GAR1 (GAR1 ribonucleoprotein)
- AMOT (angiomotin)
- ZBTB3 (zinc finger and BTB domain containing 3)
- NALF2 (NALCN channel auxiliary factor 2)
- KRT31 (keratin 31)
- B4GALT7 (beta-1,4-galactosyltransferase 7)
- CENPC (centromere protein C)
- BTD (biotinidase)
- APOOL (apolipoprotein O like)
- DYRK2 (dual specificity tyrosine phosphorylation regulated kinase 2)
- ASGR2 (asialoglycoprotein receptor 2)
- ACOX1 (acyl-CoA oxidase 1)
- AURKA (aurora kinase A)
- CASKIN2 (CASK interacting protein 2)
- APEH (acylaminoacyl-peptide hydrolase)
- CACNA1I (calcium voltage-gated channel subunit alpha1 I)
- APOA1 (apolipoprotein A1)
- CYLC1 (cylicin 1)
- HNRNPH2 (heterogeneous nuclear ribonucleoprotein H2)
- AK2 (adenylate kinase 2)
- GNPDA1 (glucosamine-6-phosphate deaminase 1)
- CILP (cartilage intermediate layer protein)
- EXT2 (exostosin glycosyltransferase 2)
